GHDC
Homo sapiens, Harmonizome dataset CM4AI KOLF21J CRISPRi Gene Perturbation Atlas

GH3 domain containing.  (NCBI Entrez Gene Database, 84514)

Set type: gene perturbation
Association: gene-gene perturbation associations by differential expression of gene A following perturbation of gene B
Measurement: gene expression by RNA-seq

Increased expression (214):
ULBP3 CX3CL1 HCRTR1 TSGA13 RASA4B CSTL1 DMRTC1B GFAP GRIA2 TNIP2 CEMP1 TXLNB CD6 DSG1 TNFRSF19 PTGDR2 IRF4 ATP13A4 PTTG2 FPR3 CES3 GJA5 NUGGC MYOM2 C8orf74
SPDYE11 OC90 NPIPA8 LRRC63 LBX2 ATOH7 GRIN2C PRDM16 OCSTAMP CLEC5A CD68 GCKR TPSD1 RPL3L TDRD1 GMFG MS4A14 CD300LF SLC28A2 CELA1 JCHAIN COXFA4L3 GPRASP3 GUCY1A1 SLURP2
DERPC GBP2 FKBPL CLDN16 CAPN9 CAPN3 SPATA46 GARIN1A H1-8 CSNK2A2IP CIMIP2B EPCIP CIMIP7 FAM240C GNG5B SMIM43 TEX13D SEPTIN12 SRGN SLC1A7 SAA2 SBSN FOXI2 LENG1 LRTM3
OR2L5 CREB3L3 APOBEC4 IL4 TARM1 STARD6 LRRC71 LMNTD1 PROX2 NEURL3 DGCR6L FOXC1 TBX10 ZNF705B CBS PIM2 UROC1 FZD1 CLRN1 LCN8 KLF4 SLC11A1 IL36R PCDHGA4 ISL2
TEKT5 GRK1 UBQLNL C2CD4A PRSS57 TCF21 CIDEA CMTM5 SLC25A52 APOH GAL3ST2 RGS13 C20orf144 KLK2 CWH43 PSG8 RGS8 MOS SERPINB8 LAMB3 TTC22 TTC24 SLC18A1 SLC38A3 DND1
NR5A1 CHRNA6 SAMD5 AICDA SLC17A8 PLA2G12B DMRT3 DMRT2 SYNGR4 LRRC24 ERP27 AOC1 TUBAL3 RTP4 PARP15 CLCNKB SPAG8 BTF3 OR52A5 ALLC FGF9 PRSS21 TMPRSS12 DEFB123 TAS2R43
SNAI2 CEACAM21 GAD1 APOL6 ASGR2 KLLN LAMP3 TMC2 POU3F2 AQP1 FGF17 LMO3 RCCD1 GPR87 IFT122 MIER1 TMEM97 CDK2AP1 CR1L LUZP2 KDELR2 PLA2G4B ZPBP MYRFL LPIN2
VPS35 OAF ATP5MG SNTB2 BHLHE41 RXRA TOGARAM2 LYPLA2 MSRB2 RAC1 ARL14EP SAT2 HPS5 CGGBP1 AGPAT1 CHURC1 ESD USE1 FA2H THOC7 SCARB2 FZD9 NPC2 CCT2 CXXC4
SKAP2 KNSTRN LRRC23 VWCE TMEM203 TRIM34 LRCH4 DYNLRB1 F12 NT5C3B PGLS CRISPLD2 NIPSNAP3A STK24

Decreased expression (101):
- SPATA12 (spermatogenesis associated 12)
- LIN37 (lin-37 DREAM MuvB core complex component)
- NAT1 (N-acetyltransferase 1)
- RBM46 (RNA binding motif protein 46)
- FAM178B (family with sequence similarity 178 member B)
- SPIRE2 (spire type actin nucleation factor 2)
- CACNA1G (calcium voltage-gated channel subunit alpha1 G)
- HJV (hemojuvelin BMP co-receptor)
- ZNF517 (zinc finger protein 517)
- IL18 (interleukin 18)
- SLC16A13 (solute carrier family 16 member 13)
- VSTM2L (V-set and transmembrane domain containing 2 like)
- CHRFAM7A (CHRNA7 (exons 5-10) and FAM7A (exons A-E) fusion)
- NPIPA7 (nuclear pore complex interacting protein family member A7)
- ZMYND12 (zinc finger MYND-type containing 12)
- PGAM2 (phosphoglycerate mutase 2)
- DISC1 (DISC1 scaffold protein)
- SP100 (SP100 nuclear body protein)
- OR2AJ1 (olfactory receptor family 2 subfamily AJ member 1)
- FAM216B (family with sequence similarity 216 member B)
- C1orf146 (chromosome 1 open reading frame 146)
- EPX (eosinophil peroxidase)
- GADL1 (GAD like acidic amino acid decarboxylase 1)
- TRPV3 (transient receptor potential cation channel subfamily V member 3)
- PCDHB1 (protocadherin beta 1)
- RNASEL (ribonuclease L)
- LPA (lipoprotein(a))
- MEI1 (meiotic double-stranded break formation protein 1)
- NFE2 (nuclear factor, erythroid 2)
- HORMAD2 (HORMA domain containing 2)
- TTBK1 (tau tubulin kinase 1)
- EBF3 (EBF transcription factor 3)
- PLA2G2C (phospholipase A2 group IIC)
- OTOA (otoancorin)
- SHOX2 (SHOX homeobox 2)
- MUSTN1 (musculoskeletal, embryonic nuclear protein 1)
- ZC3H12D (zinc finger CCCH-type containing 12D)
- EPHA10 (EPH receptor A10)
- SAG (S-antigen visual arrestin)
- APBB1IP (amyloid beta precursor protein binding family B member 1 interacting protein)
- CSP2 (CS pseudogene 2)
- ARMC12 (armadillo repeat containing 12)
- WEE2 (WEE2 oocyte meiosis inhibiting kinase)
- TPRG1 (tumor protein p63 regulated 1)
- ANKRD42-DT (ANKRD42 divergent transcript)
- ZFP28 (ZFP28 zinc finger protein)
- GOLGA6L10 (golgin A6 family like 10)
- SYT4 (synaptotagmin 4)
- F8 (coagulation factor VIII)
- OPLAH (5-oxoprolinase, ATP-hydrolysing)
- CCNJL (cyclin J like)
- TYMP (thymidine phosphorylase)
- CTC1 (CST telomere replication complex component 1)
- ADGRV1 (adhesion G protein-coupled receptor V1)
- CYB5R4 (cytochrome b5 reductase 4)
- GPR39 (G protein-coupled receptor 39)
- ZXDB (zinc finger X-linked duplicated B)
- SCRN3 (secernin 3)
- SUGP1 (SURP and G-patch domain containing 1)
- ATP2C2 (ATPase secretory pathway Ca2+ transporting 2)
- RRP7A (ribosomal RNA processing 7 homolog A)
- ARMC7 (armadillo repeat containing 7)
- EVA1A (eva-1 homolog A, regulator of programmed cell death)
- TSGA10IP (testis specific 10 interacting protein)
- SERPINB6 (serpin family B member 6)
- LRRC69 (leucine rich repeat containing 69)
- TTLL9 (tubulin tyrosine ligase like 9)
- PGLYRP1 (peptidoglycan recognition protein 1)
- NPLOC4 (NPL4 homolog, ubiquitin recognition factor)
- PKHD1 (PKHD1 ciliary IPT domain containing fibrocystin/polyductin)
- VPS13B (vacuolar protein sorting 13 homolog B)
- SH3BP2 (SH3 domain binding protein 2)
- NPDC1 (neural proliferation, differentiation and control 1)
- UBE2E2 (ubiquitin conjugating enzyme E2 E2)
- ACAP2 (ArfGAP with coiled-coil, ankyrin repeat and PH domains 2)
- TTLL1 (TTL family tubulin polyglutamylase complex subunit L1)
- CUX1 (cut like homeobox 1)
- B9D1 (B9 domain containing 1)
- PTAFR (platelet activating factor receptor)
- FGF22 (fibroblast growth factor 22)
- MRTFA (myocardin related transcription factor A)
- SLC37A3 (solute carrier family 37 member 3)
- TAF2 (TATA-box binding protein associated factor 2)
- SDHAF2 (succinate dehydrogenase complex assembly factor 2)
- PTPRT (protein tyrosine phosphatase receptor type T)
- SCTR (secretin receptor)
- TRAPPC6B (trafficking protein particle complex subunit 6B)
- E4F1 (E4F transcription factor 1)
- EBF1 (EBF transcription factor 1)
- FAM193B (family with sequence similarity 193 member B)
- YKT6 (YKT6 vesicular SNARE protein)
- ZSCAN18 (zinc finger and SCAN domain containing 18)
- CD247 (CD247 molecule)
- S100A2 (S100 calcium binding protein A2)
- ARHGAP26 (Rho GTPase activating protein 26)
- UFSP1 (UFM1 specific peptidase 1)
- PLP2 (proteolipid protein 2)
- DPYSL4 (dihydropyrimidinase like 4)
- TWIST2 (twist family bHLH transcription factor 2)
- CIBAR1 (CBY1 interacting BAR domain containing 1)
- DTX4 (deltex E3 ubiquitin ligase 4)
